Organism: Homo sapiens
Source: Harmonizome dataset LINCS L1000 CMAP Signatures of Differentially Expressed Genes for Small Molecules
Set type: small molecule perturbation
Association: gene-small molecule associations by differential expression of gene following small molecule perturbation
Measurement: gene expression by L1000 assay

Increased expression (122):
CD52, DKK3, CDC42BPA, PFKFB3, GLRX, IER5, CXCR4, VSIG4, GPX4, RGCC, POLD4, NUCB2, MXRA5, KYNU, TUBB2A, PIK3CA, HMOX1, CHI3L2, RND3, TM4SF1, LPAR1, KRT6B, KDELR3, NT5E, CEP57,
ADIRF, AHNAK2, CD163, FCGBP, DNAJB2, DSP, FPR1, ZNF91, LAPTM5, CRABP2, ATP2B1, DNAJB9, GNA15, LY96, AKR1C1, SOD2, ABCC3, PRAF2, IL1B, SOX9, TIMP1, MYO6, ABCA1, NQO1, TMEM45A,
SNAI2, TRIB1, GADD45A, WSB1, CDKN1A, EGFR, SHB, CLU, PYCARD, CA12, BLNK, SLC2A1, RPS6KA2, CFB, DKK1, KCNJ2, INHBB, DICER1, SNCA, PAM, MMD, PLPP3, ADM, IGFBP6, STC2,
P4HTM, TRD, XIST, TRDV3, LAMC2, RFTN1, NCF2, CAMK2N1, CD36, ACKR3, SAT1, FTH1, ARMCX2, INSIG2, PLIN2, VEGFA, IFITM1, P4HA2, CRIP1, AQP9, TRIM16, LTB, IGFBP3, ANXA4, CD14,
EPAS1, DENND2D, TFPI2, F13A1, SLC67A1, HSPA6, CHI3L1, GDF15, RNASE1, G0S2, LTBP1, NDRG1, STC1, SLC16A3, 1060P11.3, SYT17, PPIC, OPTN, AKR1C2, RABAC1, WNT5A, LDOC1

Decreased expression (81):
PODXL, PHGDH, FANCI, CALM1, YWHAB, HMGB2, PSAT1, FEN1, TEX10, ANP32E, NFIB, GINS2, RFC3, NCAPG, PBK, ASF1B, TFAM, C7, RAD51C, MCM7, MYBL2, HOXC6, KIF14, CDC6, CCNA2,
SHCBP1, EXO1, SCGB2A2, KIF18B, PLAC8, POU4F1, H2BC8, SLC4A4, CCNF, CENPU, POLE2, SCGB1D2, BAZ1A, PRKAR2B, CDC25A, PDSS1, TMEM97, EDNRB, PSIP1, SNAP25, CENPN, SORD, MCM2, RAD9A, CDC45,
PRAME, NR2F2, DTL, BIRC5, DBF4, MCM5, SPR, SKP2, MAD2L1, RPL39L, TMPO, POLA2, EZH2, MCM10, BUB1, LIG1, ATAD2, MEIS2, UBE2S, CSRP2, BLMH, ADI1, DHRS2, GREB1, LMNB1,
STMN1, MGP, NPY, PRKD3, CHGB, RPP25

Gene list: BRD-K99252563_QL-XII-47_MCF10A_24_h_3.33_um
